Organism: Homo sapiens
Source: Harmonizome dataset Tahoe Therapeutics Tahoe 100M Perturbation Atlas
Set type: drug perturbation
Association: gene-drug perturbation associations by differential expression of gene following drug perturbation
Measurement: gene expression by RNA-seq

Increased expression (63):
EGFR DOCK5 SMURF2 GFPT1 HSP90AB1 YWHAE ACTN4 LAMA4 MYH14 THSD4 FMNL2 GRAMD1B LAMC2 FBXO11 CNKSR3 LMO7 MED13L SMURF1 MYOF NFKB1 ZNF292 PLOD2 ITGB1 SLC2A3 EPB41L2
EIF4G2 SAMD4A UBAP1 DST PITPNC1 LSAMP AHNAK BAIAP2L1 MYO1E ELL2 RPS6 NFAT5 INHBA DPP10 TPT1 LIMS1 ERRFI1 KCNQ5 DYRK1A TBL1XR1 UBR5 MACF1 MAML3 PSD3 COL6A3
TMSB10 PARD3 GOLGA4 PDE3A RPL23 RPL11 PTPRM FNBP1L HNRNPC NALF1 MBNL2 VCL RAD51B

Decreased expression (47):
- VIM (vimentin)
- FN1 (fibronectin 1)
- GAPDH (glyceraldehyde-3-phosphate dehydrogenase)
- EXT1 (exostosin glycosyltransferase 1)
- PDE10A (phosphodiesterase 10A)
- NDRG1 (N-myc downstream regulated 1)
- HMGA2 (high mobility group AT-hook 2)
- HSPA5 (heat shock protein family A (Hsp70) member 5)
- SGIP1 (SH3GL interacting endocytic adaptor 1)
- JMJD1C (jumonji domain containing 1C)
- GPC6 (glypican 6)
- RABGEF1 (RAB guanine nucleotide exchange factor 1)
- AKAP12 (A-kinase anchoring protein 12)
- ATXN1 (ataxin 1)
- PTK2 (protein tyrosine kinase 2)
- CXCL8 (C-X-C motif chemokine ligand 8)
- SETD5 (SET domain containing 5)
- NKD1 (NKD inhibitor of Wnt signaling pathway 1)
- CDH13 (cadherin 13)
- TRIO (trio Rho guanine nucleotide exchange factor)
- WSB1 (WD repeat and SOCS box containing 1)
- MYCBP2 (MYC binding protein 2)
- CD44 (CD44 molecule (IN blood group))
- ASPH (aspartate beta-hydroxylase)
- IMMP2L (inner mitochondrial membrane peptidase subunit 2)
- CADM2 (cell adhesion molecule 2)
- GRIK1 (glutamate ionotropic receptor kainate type subunit 1)
- PTMA (prothymosin alpha)
- ROBO2 (roundabout guidance receptor 2)
- EFNA5 (ephrin A5)
- KTN1 (kinectin 1)
- SMYD3 (SET and MYND domain containing 3)
- RORA (RAR related orphan receptor A)
- HSP90B1 (heat shock protein 90 beta family member 1)
- RNF145 (ring finger protein 145)
- FNDC3A (fibronectin type III domain containing 3A)
- PABPC1 (poly(A) binding protein cytoplasmic 1)
- FNDC3B (fibronectin type III domain containing 3B)
- PRKCA (protein kinase C alpha)
- ADARB2 (adenosine deaminase RNA specific B2 (inactive))
- SERPINE1 (serpin family E member 1)
- ZNF608 (zinc finger protein 608)
- ROBO1 (roundabout guidance receptor 1)
- EIF1 (eukaryotic translation initiation factor 1)
- MMAB (metabolism of cobalamin associated B)
- PDE4D (phosphodiesterase 4D)
- P4HB (prolyl 4-hydroxylase subunit beta)

Gene set: Clonidine (hydrochloride)_NCI-H596
Clonidine (hydrochloride) perturbation in NCI-H596 cell line (Tahoe Therapeutics)
